Organism: Homo sapiens
Source: Harmonizome dataset CMAP Signatures of Differentially Expressed Genes for Small Molecules
Set type: small molecule perturbation
Association: gene-small molecule associations by differential expression of gene following small molecule perturbation
Measurement: gene expression by microarray

Increased expression (100):
BIN1, TMEM255A, PLD3, TUBB2A, UNKL, DSE, SPTA1, SLC48A1, APOL2, HOXA1, SYNDIG1, CTSE, ELOA2, BAG3, FTH1P5, GEMIN7, FAM13A, CBR3, BBS4, CYB5R1, H2BC15, TXNRD1, PGD, P4HA2, THBS1,
CXCL2, FADS3, SV2B, ZBTB38, PDE4DIP, PCYT1A, ISG20, SLC35D2, PDE8B, CEMIP2, FTH1, BRF2, NOL3, AKAP8L, DNAJB1, COL4A2, PRKAG2, GABARAPL1, KYNU, NQO1, PRX, ALDH1L1, RPL13P5, DUSP4, FLOT1,
HTATIP2, PCNX2, GCLM, SLC7A11, PIR, DNAJB4, ABHD3, ATP6V1A, COL10A1, PHTF1, NIPAL2, HSPA2, LPAR1, NEAT1, ZER1, F2RL2, CHN2, DOCK4, OSGIN1, TFEC, HMOX1, SIPA1L1, POPDC3, NPLOC4, SLC38A6,
TRIM16, CD84, DGKG, PRKACA, PLSCR1, TMEM140, MBNL2, EPHX1, HSPH1, CREM, CCL22, RIT1, ME1, SAT1, NR4A2, CASP4, TTLL7, ZNF329, DVL2, SQSTM1, KLHL3, ZNF222, SEL1L3, LGALS8, UBR4

Decreased expression (100):
- ALPK1 (alpha kinase 1)
- ANKFY1 (ankyrin repeat and FYVE domain containing 1)
- ANKRD55 (ankyrin repeat domain 55)
- ANP32A-IT1 (ANP32A intronic transcript 1)
- ANTKMT (adenine nucleotide translocase lysine methyltransferase)
- ANXA3 (annexin A3)
- ATAD3A (ATPase family AAA domain containing 3A)
- ATP6V0E2 (ATPase H+ transporting V0 subunit e2)
- B4GALT2 (beta-1,4-galactosyltransferase 2)
- BAHCC1 (BAH domain and coiled-coil containing 1)
- BATF3 (basic leucine zipper ATF-like transcription factor 3)
- BCL11A (BCL11 transcription factor A)
- CAD (carbamoyl-phosphate synthetase 2, aspartate transcarbamylase, and dihydroorotase)
- CCDC86 (coiled-coil domain containing 86)
- CCL2 (C-C motif chemokine ligand 2)
- CCL4 (C-C motif chemokine ligand 4)
- CD1D (CD1d molecule)
- CD69 (CD69 molecule)
- CGREF1 (cell growth regulator with EF-hand domain 1)
- CHAC1 (ChaC glutathione specific gamma-glutamylcyclotransferase 1)
- CHST12 (carbohydrate sulfotransferase 12)
- CLSPN (claspin)
- CLUH (CLUH binding protein of NUMT mRNA)
- DDN (dendrin)
- DDX10 (DEAD-box helicase 10)
- DDX21 (DExD-box helicase 21)
- DDX31 (DEAD-box helicase 31)
- DEAF1 (DEAF1 transcription factor)
- DLEU1 (deleted in lymphocytic leukemia 1)
- EEF2KMT (eukaryotic elongation factor 2 lysine methyltransferase)
- EXOSC5 (exosome component 5)
- FAM216A (family with sequence similarity 216 member A)
- FAM86B1 (family with sequence similarity 86 member B1 (gene/pseudogene))
- FCGR1A (Fc gamma receptor Ia)
- FCHO1 (FCH and mu domain containing endocytic adaptor 1)
- FJX1 (four-jointed box kinase 1)
- FXN (frataxin)
- GCH1 (GTP cyclohydrolase 1)
- GPD1L (glycerol-3-phosphate dehydrogenase 1 like)
- IFRD2 (interferon related developmental regulator 2)
- IRF8 (interferon regulatory factor 8)
- KBTBD11 (kelch repeat and BTB domain containing 11)
- KIAA0930 (KIAA0930)
- LIMA1 (LIM domain and actin binding 1)
- LRFN4 (leucine rich repeat and fibronectin type III domain containing 4)
- LRP3 (LDL receptor related protein 3)
- LRRC20 (leucine rich repeat containing 20)
- LRRC37A3 (leucine rich repeat containing 37 member A3)
- LRRK1 (leucine rich repeat kinase 1)
- METTL1 (methyltransferase 1, tRNA methylguanosine)
- METTL8 (methyltransferase 8, tRNA N3-cytidine)
- MMACHC (metabolism of cobalamin associated C)
- MRTO4 (MRT4 homolog, ribosome maturation factor)
- MYBBP1A (MYB binding protein 1a)
- MYC (MYC proto-oncogene, bHLH transcription factor)
- NCALD (neurocalcin delta)
- NIP7 (nucleolar pre-rRNA processing protein NIP7)
- ORM1 (orosomucoid 1)
- PFAS (phosphoribosylformylglycinamidine synthase)
- POLR1C (RNA polymerase I and III subunit C)
- PPP1R14B (protein phosphatase 1 regulatory inhibitor subunit 14B)
- PRTN3 (proteinase 3)
- PSTPIP2 (proline-serine-threonine phosphatase interacting protein 2)
- PUM3 (pumilio RNA binding family member 3)
- PUS1 (pseudouridine synthase 1)
- PUS7 (pseudouridine synthase 7)
- PYCR1 (pyrroline-5-carboxylate reductase 1)
- QTRT1 (queuine tRNA-ribosyltransferase catalytic subunit 1)
- RLIG1 (RNA 5'-phosphate and 3'-OH ligase 1)
- RPIA (ribose 5-phosphate isomerase A)
- RPP40 (ribonuclease P/MRP subunit p40)
- RSAD1 (radical S-adenosyl methionine domain containing 1)
- SCRIB (scribble planar cell polarity protein)
- SLC25A15 (solute carrier family 25 member 15)
- SLC25A22 (solute carrier family 25 member 22)
- SLC25A23 (solute carrier family 25 member 23)
- SLC27A5 (solute carrier family 27 member 5)
- SLC29A2 (solute carrier family 29 member 2)
- SLC39A14 (solute carrier family 39 member 14)
- SLC39A4 (solute carrier family 39 member 4)
- SLC5A6 (solute carrier family 5 member 6)
- SMPD2 (sphingomyelin phosphodiesterase 2)
- SRM (spermidine synthase)
- SURF2 (surfeit 2)
- TAF4B (TATA-box binding protein associated factor 4b)
- TERT (telomerase reverse transcriptase)
- THEM6 (thioesterase superfamily member 6)
- TIMM50 (translocase of inner mitochondrial membrane 50)
- TSPAN32 (tetraspanin 32)
- TTC27 (tetratricopeptide repeat domain 27)
- TXLNG (taxilin gamma)
- UNG (uracil DNA glycosylase)
- URB2 (URB2 ribosome biogenesis homolog)
- USP36 (ubiquitin specific peptidase 36)
- UTP20 (UTP20 small subunit processome component)
- WDR3 (WD repeat domain 3)
- WDR43 (WD repeat domain 43)
- WT1-AS (WT1 antisense RNA)
- ZDHHC14 (zDHHC palmitoyltransferase 14)
- ZNF667 (zinc finger protein 667)

Gene list: 15-delta prostaglandin J2-6190
